Gene set: SA-1458163
Species: Homo sapiens
Database: Harmonizome dataset LINCS L1000 CMAP Chemical Perturbation Consensus Signatures
Set type: small molecule perturbation
Association: gene-small molecule associations by differential expression of gene following small molecule perturbation
Measurement: gene expression by L1000 assay

Decreased expression (1):
RPS4Y1
